Organism: Homo sapiens
Source: Harmonizome dataset NIBR DRUG-seq U2OS MoA Box Gene Expression Profiles
Set type: drug perturbation
Association: gene-drug perturbation associations by differential expression of gene following drug perturbation
Measurement: gene expression by RNA-seq

Increased expression (2):
GPX4, ARF6

Decreased expression (1):
ZNF740

Gene list: AE-65-LV28_0.1uM
Dose=0.1uM, Ketotifen (Novartis, 3827)
Link: https://pubchem.ncbi.nlm.nih.gov/compound/3827
